Vinorelbine-1.5 mg/kg in Saline-Rat-Liver-1d
Rattus norvegicus, Enrichr library DrugMatrix

Set type: genes differentially expressed in rat or human cells and tissues after a compound
Resource: https://ntp.niehs.nih.gov/drugmatrix/

Up-regulated or higher (303):
Nedd4, Ctsc, Slc38a2, G0s2, Cldn3, Plbd2, Bsg, Cxcl1, Pts, Pabir1, Slc25a20, Ctsh, Cd63, Cyp8b1, Itih4, Serpina10, Snx24, Marveld1, Fmo3, Pnpla2, Plg, Clic2, Usp7, Masp2, Cpq,
Map2k5, Perp, Nipsnap3a, Abhd14b, Cxxc5, Glod5, Clec4f, Fgb, Gnmt, Nipsnap1, Ftcd, Kynu, Usp5, LOC679725, Kmo, Amacr, Guk1, Tspan12, Selenop, Ifngr1, Fmo5, Fabp7, Kcna2, Pdia3, Rarres2,
Gdf15, Ghdc, Fmo1, Clcn1, Cyp2e1, Mgst1, Asgr2, Rraga, Bri3, Rcl1, Sult1a1, Slc25a3, C4bpa, Enpp2, Cyp17a1, Shisa5, Mrpl14, Cops9, Sdc2, Smim14, Acadvl, Adh1c, Lrp1, Psma1, Mdfic,
Cxcl9, LOC498277, Hoga1, Snx3, Sar1b, Acsl1, Dcxr, Mgat3, Spon2, Ppp4r3a, Pon2, Ppp1cc, Gjb1, Idi1, Cyp3a23-3a1, Rdh16, Serpina3n, Arl1, Serpina11, C2, Ndufb10, Slc25a10, Hand1, Lcat, Decr1,
Nrbp2, Slc25a33, Fst, Glyatl2, Tmt1a, Pacsin3, Hadhb, Popdc2, Hnrnpm, Nherf1, Ctss, Tnf, Trim28, Inhbe, Mrpl9, Chkb, Arf4, Lamp2, Retsat, Mmp2, Zfp36, Tmem176a, Stat3, Glul, Dclre1a,
Abhd2, Ccl6, Esd, Irf9, Slpi, Hrg, Apcs, Hspa8, Icam1, Nptxr, Abcf1, Ddx6, Mrps5, Retreg1, Mrps23, Ppp1r3c, Sds, Cth, C1qc, Scn4a, Herpud1, Tp53i13, Hacl1, Nit1, Tns1,
Pfkfb1, F5, Sc5d, Alad, Glmp, UGT1A6, Slc10a1, Slc38a3, Hao2, Ppcs, Tmbim6, Zfp354a, Golga7, Grpel1, Ppp2ca, Vdac3, Srd5a2, Dram2, Unc5a, Gadd45a, Vps29, Btg2, Ppp1ca, Vps51, Rab29,
Uox, Hspa5, Ak3, Ugdh, Eif4a1, Fbxw11, Fkbp1a, Faap24, Cfi, Tm4sf4, Adra1b, Cdo1, Hmga2, Cyb5a, Dapk1, Isca2, Clu, Polg2, Mfsd2a, Arf5, Nr1i2, Abat, Klf15, Cebpa, Nlgn2,
Tmem97, Tacr1, Snw1, Rnd2, Slc27a2, Inmt, Vtn, Tmem256, Smad5, Ssna1, Ccl22, Alb, Cbfb, Swi5, Tat, Grn, Serping1, Serpina3m, Pum3, Emc3, Serpind1, Gck, Bcap31, Xylb, Akap4,
Rad23b, Orm1, Supt16h, HSD3B, Arhgef28, Mat1a, Reep6, Hsd17b2, Sltm, Pecr, Jagn1, Klf9, Adora3, Tmem14c, Sert1, Ctsl, Brd7, Pnp, Wdr12, Abcb11, Mpc1, Pbld1, Tmem205, Isg20l1, Agt,
Gabarap, Upb1, Ube2b, Zeb1, As3mt, Serpini2, Apoa2, Pxmp4, Baat, Slc2a2, Cd302, Apoa5, Cela1, Slc38a4, Acta2, Ube2g2, Uggt1, Rpl10, Cp, Stmp1, Sars1, Rmdn3, Gys2, Agxt2, Ak2,
Ddx42, Proc, Dio1, Banf1, Capn15, Dao, LOC120102456, Acox2, C1qb, Cideb, Scp2, Cpt1a, Id3, Cyp3a9, Lurap1l, Slc7a9, Pck1, Aqp5, Txnip, Ldhal1, Junb, Prdx4, Nr1h4, Aox1, Epcam,
C4bpb, Vmp1, Pold4

Down-regulated or lower (297):
Rbp1, RGD1561181, Dusp3, Enpp3, Cyp3a18, Arg1, RGD1564906, Ndufb5, Fkbp11, Trap1, Apoc1, Atp13a1, Tollip, Shmt2, Tmem183a, Ilk, Ndufb8, Acy1, Cyp1a2, Rpl32, Psma2, Nme2, Prodh2, Atp5mc3, Mpp1,
Pmvk, Aif1, Rps8, Cox7b, Carhsp1, Dnajc15, Atp5pb, Akr1a1, Sptbn1, Csrp1, Selenof, Gclc, Col18a1, Rps20, Mal2, Enpep, Phb2, Itpa, Tsku, Slc22a1, Cavin3, Sephs2, Rps3a, Gamt, Cd74,
Mrpl50, Stard10, Mrpl16, Nfib, Dhtkd1, Sumo3, Haao, Urah, Atp5mf, Rpsa, Uqcrc2, Pgap6, Hspe1, Lypla1, Nsdhl, RGD1565889, Amfr, LOC100125365, Stac3, Apoa1, Cyp4f6, Hmgb1, Fahd2a, Kdelr2, Adipor2,
Ephx2, Rpl35a, Bckdhb, Fabp1, Psma4, Bola1, Wfdc2, Serpina3c, Rpl29, Cxcl12, Aldh3a2, Rbis, Rnf10, Gbe1, Mif, Pttg1ip, Ces1e, Rpl39, Use1, Ppa1, Chmp5, Cycs, Rps6, Fbxo7, Ssx2ip,
Sult2a1, Cyp2c6, Eif4g2, Itih3, Tsc22d1, Cul3, Pgk1, Rpl23, Cyp2f4, Maob, Stt3b, Urod, Fam98a, Psme2, Dnase1l3, Tm9sf2, Nomo1, S100a16, Tmed9, Sdhb, Copz1, Spp2, Nnt, Pklr, Fahd1,
Hmgn1, Mfn2, Ybx3, Psma5, Vkorc1, Serp1, Acly, Acaa2, Ces1c, Tubb4b, Srd5a1, Rpl10a, Acadl, Me1, Tmed10, Arhgef19, Etfb, Tmed7, Selenow, Akr1c14, Apoe, Snrpel1, Sub1, Arap1, Smpd1,
Pon1, C18h18orf32, Bkgd, Gnpnat1, Atp5po, Fasn, St3gal6, Slc22a18, Fads1, Fetub, Cops4, Rpl12, Timm8a1, Tbce, Aadac, Slc19a2, Gstt3, Tspan31, Sod1, Cisd3, Mdh2, Ugt2b15, Cox19, Avpr1a, Mrpl15,
Rab38, Pccb, Mtarc2, Eef2, Adhfe1, Pmpca, Lhpp, Aldh6a1, Dgat2, Pacc1, Tfrc, Rps11, Gsta2, Rpl6, Pigr, Slc22a7, Khk, Ola1, Atp5mc2, Hp, Rbm8a, Afg3l2, Slc25a25, Atp5mc1, Ankrd13c,
Usp3, Cyp2a2, Cope, Uso1, Ca3, Prph, Gc, Ugp2, Akr1d1, Insig2, Uqcrh, Cyp2c22, Grhpr, Rps10, Abcc6, Myh9, Sod2, Znrf1, Rps15, Acyp1, Osgin1, Psmb3, Ivd, Psmb4, Sult1e1,
Fbxw5, Ddc, Alas2, Fth1, Ube2l6, Rida, Txn1, Slc25a30, Mrpl28, Erlin1, Hacd2, Ndufv2, Rps19, Adi1, Gclm, Babam2, Ebpl, Pemt, Ephx1, Psmc2, Atp5f1c, Snrnp25, Chchd3, Mag, Sparc,
Ndufa5, Lipc, Ttc13, Nrep, Pnrc1, Hnrnpk, Acaa1b, Rps17, Xpo7, Rnase4, Emc10, Tst, Asic3, Cdh1, Ibsp, Mgat4b, Rack1, Ran, C3, Palmd, Samm50, Gucy1b2, Eef1b2, Hadh, Rnpep,
LOC685548, Pitpnb, RGD1565157, Tbca, Mocs1, Ndufb7, Cyp7a1, Pgam1, Fads2, Cdc50a, G6pc1, Pah, Irak1, Gstm1, Gsta3, Atp6v0b, Ndufa3, Spcs3, Kank1, Macrod1, Prkd3, Nedd8
